CKAP4
Homo sapiens, Harmonizome dataset CM4AI KOLF21J CRISPRi Gene Perturbation Atlas

cytoskeleton-associated protein 4.  (NCBI Entrez Gene Database, 10970)

Set type: gene perturbation
Association: gene-gene perturbation associations by differential expression of gene A following perturbation of gene B
Measurement: gene expression by RNA-seq

Increased expression (221):
NPFF, ITPKA, HSPB9, PMCH, CPO, ABCC11, NACA2, OR56A4, GBP2, SP6, PKHD1L1, OR5V1, ATP2B3, NIPAL4, SYT15, PTGDR, WFDC10A, SLC6A4, IRX1, GOLGA8R, SLC22A10, GCSAML, TGM3, RFX6, OR4F6,
NR2F2, TEX35, KCNE4, KHDC3L, TMEM217, ZNF648, AIPL1, MYL10, BTBD16, WFDC11, KRTAP13-4, CCDC83, MS4A3, ABRA, GREM1, NKX2-8, C7orf57, ACY3, GP1BB, ABCA8, BFSP2, SPDYC, RAB44, MILR1, CABP4,
IL36G, CELF3, CD14, HEATR9, IZUMO3, VWA5B2, FAM180A, SLC22A16, PVRIG, ZACN, INHBB, HRH4, GJA9, P2RY2, OAS2, RPS13, PEAR1, FAM186A, TRPV5, KLRF2, CYP3A4, REN, UROC1, DIRAS3, ESX1,
ARHGAP36, PAX9, GJB3, ELSPBP1, CBLN2, OR10A6, CLEC19A, CKM, AZGP1, ACR, ERICH4, TEX12, SEPTIN12, CBY2, FYB1, SMPX, C2CD4B, ENTPD3, ENTPD8, EMP1, MAB21L2, CBX8, GBP3, NPBWR1, CPA5,
C16orf78, CHRNA6, TP63, GSDMA, SLC36A2, SMIM32, CCDC70, LRRN4, LMX1A, SERPINB2, C17orf113, DEFB135, OR13G1, CTRB1, BCL2L15, LOC122526780, ACP4, NR5A1, AVPR1B, SLC6A17, GOLGA6D, IQCF1, ZNF679, PRSS54, PRSS57,
DMTN, CSF3R, FOXC1, ADGRF4, MT1A, APOL6, GCM1, LY96, TTR, CGA, CCDC166, C17orf107, TIGIT, DUOX2, CYP1A1, CD300LF, BTNL8, CSN1S1, ZBP1, NTHL1, RD3, ELOVL3, ODAM, SLC2A7, KRT86,
CLIC3, FRG2C, SLCO2B1, BTBD6, BNC2, PCDHGA10, ELAC2, GATAD2B, KIF24, HAX1, SSR1, RETREG3, AGTRAP, LINS1, MRAP, EMC2, UBA5, SH3GLB1, COL11A2, LYL1, PRKCSH, TMEM9, SCAMP3, GTF3C5, TBX20,
TMEM219, SLC9A9, NMT1, CRABP1, RAB40B, ZMIZ1, MTCH2, FANCC, IQCH, NDUFS5, YARS1, CLPTM1L, SLC5A1, ESR2, MASTL, ATP5F1B, KHDC1, DOLPP1, SP100, MYOCOS, ARHGEF38, FAM221B, GRIN3A, CCDC163, NME5,
SYNPO2L, MBLAC1, ARRDC2, ZNF365, KIF19, OCRL, SEZ6L, SYNE1, NCAM2, GTF2F2, RFXANK, RPS19BP1, ARSD, RPUSD1, GUK1, ANKRD42, SLC12A2, DCTD, TTC7A, SLC16A14, TP53I11

Decreased expression (121):
- GAD1 (glutamate decarboxylase 1)
- SLC2A2 (solute carrier family 2 member 2)
- DNAAF19 (dynein axonemal assembly factor 19)
- PCDHB14 (protocadherin beta 14)
- S1PR5 (sphingosine-1-phosphate receptor 5)
- RABGGTA (Rab geranylgeranyltransferase subunit alpha)
- IGFL4 (IGF like family member 4)
- CFAP141 (cilia and flagella associated protein 141)
- F10 (coagulation factor X)
- ZNF774 (zinc finger protein 774)
- PTGER4 (prostaglandin E receptor 4)
- ANKRD2 (ankyrin repeat domain 2)
- BLVRA (biliverdin reductase A)
- FAM107A (family with sequence similarity 107 member A)
- SEMG1 (semenogelin 1)
- TSNAXIP1 (translin associated factor X interacting protein 1)
- CCDC154 (coiled-coil domain containing 154)
- CX3CL1 (C-X3-C motif chemokine ligand 1)
- CD1D (CD1d molecule)
- NPPC (natriuretic peptide C)
- SLC26A9 (solute carrier family 26 member 9)
- BMP8B (bone morphogenetic protein 8b)
- SNPH (syntaphilin)
- NTRK1 (neurotrophic receptor tyrosine kinase 1)
- MBD5 (methyl-CpG binding domain protein 5)
- SLC25A16 (solute carrier family 25 member 16)
- FAM181B (family with sequence similarity 181 member B)
- SCRT2 (scratch family transcriptional repressor 2)
- POU2F3 (POU class 2 homeobox 3)
- GSTT2B (glutathione S-transferase theta 2B)
- TBX6 (T-box transcription factor 6)
- ALX4 (ALX homeobox 4)
- TRAPPC4 (trafficking protein particle complex subunit 4)
- MORN5 (MORN repeat containing 5)
- HTR1B (5-hydroxytryptamine receptor 1B)
- SPHKAP (SPHK1 interactor, AKAP domain containing)
- SLC23A1 (solute carrier family 23 member 1)
- FLACC1 (flagellum associated containing coiled-coil domains 1)
- CLEC18B (C-type lectin domain family 18 member B)
- MAP3K4-AS1 (MAP3K4 antisense RNA 1)
- BUB1 (BUB1 mitotic checkpoint serine/threonine kinase)
- GOLGA6C (golgin A6 family member C)
- TMEM139 (transmembrane protein 139)
- CKAP4 (cytoskeleton associated protein 4)
- GOLGA6B (golgin A6 family member B)
- RDH8 (retinol dehydrogenase 8)
- CLRN1 (clarin 1)
- MFN2 (mitofusin 2)
- GCDH (glutaryl-CoA dehydrogenase)
- C8orf82 (chromosome 8 open reading frame 82)
- MON1A (MON1 vesicular trafficking associated A)
- DCTN1 (dynactin subunit 1)
- ZNF524 (zinc finger protein 524)
- SLCO6A1 (solute carrier organic anion transporter family member 6A1)
- CTHRC1 (collagen triple helix repeat containing 1)
- TAF4 (TATA-box binding protein associated factor 4)
- TAMALIN (trafficking regulator and scaffold protein tamalin)
- ULK1 (unc-51 like autophagy activating kinase 1)
- ABHD18 (abhydrolase domain containing 18)
- BLMH (bleomycin hydrolase)
- PTGS1 (prostaglandin-endoperoxide synthase 1)
- C2CD4C (C2 calcium dependent domain containing 4C)
- TTPA (alpha tocopherol transfer protein)
- ASIC1 (acid sensing ion channel subunit 1)
- DUSP22 (dual specificity phosphatase 22)
- FKBP6 (FKBP prolyl isomerase family member 6 (inactive))
- SLC27A2 (solute carrier family 27 member 2)
- PLEKHA2 (pleckstrin homology domain containing A2)
- NRDC (nardilysin convertase)
- PPP1R15B (protein phosphatase 1 regulatory subunit 15B)
- THAP12 (THAP domain containing 12)
- CHST7 (carbohydrate sulfotransferase 7)
- TOM1L1 (target of myb1 like 1 membrane trafficking protein)
- STIMATE (STIM activating enhancer)
- EME2 (essential meiotic structure-specific endonuclease subunit 2)
- PTCHD4 (patched domain containing 4)
- SLC41A2 (solute carrier family 41 member 2)
- ZNF442 (zinc finger protein 442)
- XKRX (XK related X-linked)
- PALLD (palladin, cytoskeletal associated protein)
- ESPNL (espin like)
- KLF6 (KLF transcription factor 6)
- RUNDC3A (RUN domain containing 3A)
- FMO1 (flavin containing dimethylaniline monoxygenase 1)
- PRDM1 (PR/SET domain 1)
- CYP2J2 (cytochrome P450 family 2 subfamily J member 2)
- HSD11B2 (hydroxysteroid 11-beta dehydrogenase 2)
- GTF2H2 (general transcription factor IIH subunit 2)
- PDXP (pyridoxal phosphatase)
- LRRC19 (leucine rich repeat containing 19)
- MTBP (MDM2 binding protein)
- RGS16 (regulator of G protein signaling 16)
- SAFB2 (scaffold attachment factor B2)
- BEX2 (brain expressed X-linked 2)
- TMEM240 (transmembrane protein 240)
- ZBTB21 (zinc finger and BTB domain containing 21)
- SLIT2 (slit guidance ligand 2)
- PPM1B (protein phosphatase, Mg2+/Mn2+ dependent 1B)
- PRR7 (proline rich 7, synaptic)
- FAM76A (family with sequence similarity 76 member A)
- PIF1 (PIF1 5'-to-3' DNA helicase)
- ATP2A3 (ATPase sarcoplasmic/endoplasmic reticulum Ca2+ transporting 3)
- MYO10 (myosin X)
- EEF1AKMT2 (EEF1A lysine methyltransferase 2)
- ARV1 (ARV1 fatty acid homeostasis modulator)
- SETDB2 (SET domain bifurcated histone lysine methyltransferase 2)
- LPCAT4 (lysophosphatidylcholine acyltransferase 4)
- NXN (nucleoredoxin)
- ADAMTS15 (ADAM metallopeptidase with thrombospondin type 1 motif 15)
- RBM14 (RNA binding motif protein 14)
- OR2A7 (olfactory receptor family 2 subfamily A member 7)
- ZNF18 (zinc finger protein 18)
- CLCN1 (chloride voltage-gated channel 1)
- FAM186B (family with sequence similarity 186 member B)
- PCDH17 (protocadherin 17)
- DCDC2B (doublecortin domain containing 2B)
- NGEF (neuronal guanine nucleotide exchange factor)
- ERLIN2 (ER lipid raft associated 2)
- SCTR (secretin receptor)
- P2RY14 (purinergic receptor P2Y14)
- PDE9A (phosphodiesterase 9A)
